Organism: Homo sapiens
Source: Enrichr library LINCS L1000 Chem Pert
Set type: genes differentially expressed after treatment with a drug or compound
Resource: https://clue.io/

Up-regulated or higher (21):
- ABL1 (ABL proto-oncogene 1, non-receptor tyrosine kinase)
- ALDH3A2 (aldehyde dehydrogenase 3 family member A2)
- APBA1 (amyloid beta precursor protein binding family A member 1)
- ASPH (aspartate beta-hydroxylase)
- BET1 (Bet1 golgi vesicular membrane trafficking protein)
- C1orf35 (chromosome 1 open reading frame 35)
- DECR2 (2,4-dienoyl-CoA reductase 2)
- EI24 (EI24 autophagy associated transmembrane protein)
- ITGA4 (integrin subunit alpha 4)
- KRT31 (keratin 31)
- MICALL1 (MICAL like 1)
- NQO2 (N-ribosyldihydronicotinamide:quinone dehydrogenase 2)
- NR0B2 (nuclear receptor subfamily 0 group B member 2)
- P4HA2 (prolyl 4-hydroxylase subunit alpha 2)
- PPP2R5A (protein phosphatase 2 regulatory subunit B'alpha)
- PRX (periaxin)
- RABEPK (Rab9 effector protein with kelch motifs)
- RPAP1 (RNA polymerase II associated protein 1)
- SERPINB13 (serpin family B member 13)
- SLC22A17 (solute carrier family 22 member 17)
- TDRD3 (tudor domain containing 3)

Down-regulated or lower (53):
ABHD2 ACAA1 ACO2 ADAM17 ADRA1A AFF1 AGAP2 AHNAK APMAP ASCL1 ATF4 ATP6V1C1 BCL10 BCR C19orf53 CCDC91 CDC14B CENPS COL8A1 COPS8 COPZ1 DHRS2 DNAI2 DRD3 EDDM3B
EPAS1 FOXN1 GNG11 HHEX HNRNPA3 ID4 IDH2 IFNA2 IFT81 IGF1R IL16 IPO9 ITGA2B JUN NMT1 PSMC6 PTPRJ SLC2A6 STAMBP TM9SF1 YIPF1 ZNF783 ZNF787 ZNF79 ZNF91
ZNHIT2 ZNHIT3 ZNHIT6

Gene set: CPC019 HCC515 6H-BRD-K57836103-10.0
